FFAR1 knockdown 96h HCC515
Homo sapiens, Enrichr library L1000 Kinase and GPCR Perturbations

Set type: genes differentially expressed after knockdown, knockout, mutation or overexpression of the named gene
Resource: https://clue.io/

Up-regulated or higher (300):
TP73 HS6ST1 HTR7 FAM163A LRP4 CRYBA2 LOC729799 GZMK LOC79015 PPP1R10 GRHL2 EXOSC1 TLR4 DKFZP434C153 RORB CBLB ITIH3 PPP1R3C TRPC3 DGKQ SIL1 HNRNPA3P1 ZNF268 COL4A6 LOC100130741
ZNF500 PURG PCDHB17P PAM SLC16A10 GNAT1 RAPGEF1 GUCY2C FCGR1BP IL5RA ANKEF1 KCNQ4 ADAM22 CAV3 SGF29 TAB1 HCRTR1 GPRASP1 MAP4K2 HSPB7 AIF1 KIAA1654 FGF21 HAUS2 ZNF254
KDM4D CYRIB SYCP2 RERE MYO7B PDHA1 ZNF217 SERPINB9 MAPKAPK2 KRT19P2 DNAJC3 SLC27A3 CDKL5 TTLL5 MKS1 MAP3K6 NHERF2 CYSLTR1 FOXE1 FSD1 PSORS1C2 IGF2-AS POLRMT ZIM2 GTPBP10
PIGO GIPR ZNF675 TULP4 BIN2 NAALAD2 PRLH MYH7 MAPK4 LOC399491 USP49 SLC25A13 ZDHHC17 HIRIP3 SLC4A8 PBX1 ZNF556 KLK3 H2BC17 ZSCAN2 SOX1 RUNX1T1 GLRA3 DBP CCNT1
PTTG2 LHX1 TRIM17 TRPM3 UBFD1 TIMM50 BLZF1 ZNF767P P2RX3 GP5 SYCE1L TBX2 GPR157 NBR2 CDH9 NTNG1 SP4 CEMP1 TIA1 CPD XAF1 ANKMY1 ASMT FBXW4P1 NRIP2
KRT5 SPAG1 PCDHGA11 TNP2 LLPH RUNX1 CDC73 ACSL6 FGF3 COPA AVEN LOC282997 USH2A PPIAL4A CUBN LOC647070 OR7A17 ST6GALNAC2 LOC100129648 NMUR1 CDC34 MORC1 SLC5A4 H3C11 DUX4L8
H4C7 TEF HROB MTMR7 HIKESHI VPS9D1 PCDHGA3 XAB2 HMGCS1 SPOCK3 ZNF224 ZNF804A COLQ SNTG2 OR2F2 ZBED5 INSRR SETD6 TRPM1 TNS4 P2RX2 TBX4 ITK FCGR1A SULT1E1
DGKD ATOH1 DMD ZNF343 BCAM CASP10 EXOC6B DNPEP JAG2 SEMG1 DLAT GSTM4 NCLN GLP2R APEX1 PLA2G2E ATF5 AGRN NR2F6 F2RL3 ADGB PLPP3 RNF5 LYL1 FLT3LG
ACACA METTL25B NAG18 PDE12 GPR173 ARL4D GNL3L TAS2R9 OPRM1 LAMA4 TMEM63A KCNK15 PKD2L2 TMEM74B WARS1 F10 CNOT6 MAGEB3 BTBD7 CTNNA1 FAM106A PVT1 BOK TRPM8 MAPK8IP3
ZNF571 G6PC2 GATA4 CCDC69 DMP1 CARD8 DRAM1 CDK6 KIAA0319L HIF3A KIF24 OR2J2 ST8SIA3 CADPS ZNF493 HOXD12 ADIPOR2 LINS1 TTC22 CAV1 MOSPD3 PDC GIT2 TBX1 RPS6KA2
KPNA5 LOC100505960 CACTIN PCDHA9 HLA-E EPB41L4A-DT ATP2B3 BTF3P11 PDGFB ADAM5 FABP3 GRK1 GNGT1 FGF8 PRAMEF10 ARHGAP4 GBX1 MYL9 SLCO3A1 NRTN ZNF157 LRP6 ZC3H3 UBIAD1 TTC21B
FAM20B ATP2A3 EXOC2 B3GALT2 ITGA6 PLP1 MFSD11 HMG20B ITFG2 PRR4 LDB1 FSHR THAP12 GRTP1 SP140 BMP5 TH TNFSF11 ZFP36L1 C2orf68 ZNF318 MAP3K19 FBXL8 TMEM259 SNX29

Down-regulated or lower (300):
ABCB11, ABCC4, ABHD6, ACAD10, ACADS, ADAM12, ADAM20, ADAMTS13, ADGRL1, ADH6, ADK, AGPAT3, ANK1, ANXA2P2, ARCN1, ARL3, ART1, ASPHD1, ASPN, ATP5MC2, ATP5PB, ATP5PO, ATP6V1A, ATP6V1H, AXIN1,
BCAS2, BCLAF1, BDKRB1, BET1, BFSP2, BIRC5, BTK, C11orf24, C1orf21, C6orf15, CACNA2D3, CAPRIN1, CCDC87, CD59, CD69, CDX1, CEACAM5, CETP, CFAP410, CHRD, CLCN5, COL3A1, COPS4, COX10, COX17,
COX7A2L, CRH, CROCCP2, CSE1L, CSTF2T, CTNNAL1, DCAF11, DCTN5, DESI1, DHRS7, DIMT1, DLC1, DNAJC9, DNAL4, DUSP12, EHBP1L1, EIF2S2, ELP3, ENO3, EOLA1, EVI5, FAM168B, FAM182B, FAM50B, FANCC,
FASTK, FUBP3, GAPVD1, GDF5, GDI2, GLP1R, GOLGA6A, GORASP1, GPKOW, GPR50, GPT, GREB1L, GREM2, GRIN2C, GTPBP4, H2BC15, HAUS6, HGD, HIF1A, HMGXB3, HOXB3, HPRT1, HRAS, HRC, HSD17B4,
HUWE1, HYDIN, IER3IP1, IL17RC, IL36RN, JMJD1C, KCNJ14, KCNJ9, KCTD5, KDM4A, KIAA0232, KIF20B, KLHDC10, KLHL18, LAD1, LCMT1, LOC155060, LRP1, LRP10, LRRC59, LRRFIP2, MAD2L1, MADCAM1, MADD, MAFF,
MAGOH2P, MCM3AP, MELK, MEP1B, MICU1, MPP2, MPPE1, MPRIP, MRPS16, MST1R, MYBPC1, MYCT1, MYO19, MYO7A, NDFIP1, NDUFB3, NEU2, NEURL1, NFKBIB, NFX1, NME1, NNMT, NOL6, NT5E, NUDT9,
NUP107, NUP214, NUS1P3, OPA1, OSBPL3, OXR1, PABPN1, PAPPA2, PCNX2, PDE8A, PER1, PFDN6, PIAS3, PIN4, PKD1, PLEK2, PLGRKT, PNN, POLDIP2, POLR2G, PPARG, PPCS, PPM1G, PPM1H, PPP1R11,
PPP1R13L, PPP2R1A, PPP6C, PRORP, PROZ, PRPF18, PSG2, PSMA7, PUM3, RAB5A, RANGRF, RAP1GAP, RASSF2, RCC1, RECK, RELA, REXO4, RGL2, RHEB, RHO, RIOK2, RNF10, RPL18, RPL3, RPL37,
RPL41, RPL6, RPLP1, RPN1, RPP30, RPS13, RPS15A, RPS17, RPS23, RPS24, RPS27, RPS29, RPS7, RRAGA, RXRB, RXYLT1, S100A3, SAA4, SAE1, SCG2, SCLY, SELENOF, SEMA4F, SEMA7A, SET,
SF3B1, SGK2, SH3BP1, SHISAL1, SHMT2, SIK1, SIKE1, SIRAL2, SKAP1, SLBP, SLC17A5, SLC25A32, SLC35F6, SLC49A3, SLC6A6, SMG5, SMYD2, SNRNP25, SOCS5, SPAG9, SPECC1L, SPEF1, SPHK2, SPP1, SPTB,
SRPRB, SSX5, ST13, STAG1, STEAP3, STX17, STX18, STXBP6, TAAR5, TADA3, TAF1D, TAS2R8, TATDN2, TBC1D19, TBL2, TCP10L3, TDP2, TEAD4, TIMM23, TIMM8A, TMED7, TMEM222, TNPO3, TOB2, TOP1,
TOP3B, TRAF1, TSPAN3, TTF1, TUBB3, UBL4A, UIMC1, URB1, USP16, VOPP1, VPS33B, WASHC3, WDR55, WDTC1, WWP2, YAF2, YBX1, ZC3H14, ZC4H2, ZDHHC3, ZFHX4, ZNF197, ZNF280A, ZNF592, ZNF839
